BRD-A45498368_WYE-125132_SKBR3_24_h_0.04_um
Homo sapiens, Harmonizome dataset LINCS L1000 CMAP Signatures of Differentially Expressed Genes for Small Molecules

Set type: small molecule perturbation
Association: gene-small molecule associations by differential expression of gene following small molecule perturbation
Measurement: gene expression by L1000 assay

Increased expression (121):
- GALNT6 (polypeptide N-acetylgalactosaminyltransferase 6)
- SAT1 (spermidine/spermine N1-acetyltransferase 1)
- NDRG1 (N-myc downstream regulated 1)
- TNFSF10 (TNF superfamily member 10)
- QARS
- CDKN1B (cyclin dependent kinase inhibitor 1B)
- SERPINB1 (serpin family B member 1)
- RSL24D1 (ribosomal L24 domain containing 1)
- AGR2 (anterior gradient 2, protein disulphide isomerase family member)
- HBP1 (HMG-box transcription factor 1)
- MAFF (MAF bZIP transcription factor F)
- GALC (galactosylceramidase)
- FOXO3 (forkhead box O3)
- CD55 (CD55 molecule (Cromer blood group))
- TFF1 (trefoil factor 1)
- SH3BP4 (SH3 domain binding protein 4)
- HNRNPA1 (heterogeneous nuclear ribonucleoprotein A1)
- AMIGO2 (adhesion molecule with Ig like domain 2)
- JUNB (JunB proto-oncogene, AP-1 transcription factor subunit)
- ENPP2 (ectonucleotide pyrophosphatase/phosphodiesterase 2)
- DSG2 (desmoglein 2)
- STAT6 (signal transducer and activator of transcription 6)
- RPL36 (ribosomal protein L36)
- IGBP1 (immunoglobulin binding protein 1)
- BDKRB2 (bradykinin receptor B2)
- TBC1D9 (TBC1 domain family member 9)
- FXYD3 (FXYD domain containing ion transport regulator 3)
- IMPDH2 (inosine monophosphate dehydrogenase 2)
- NOP53 (NOP53 ribosome biogenesis factor)
- GDF15 (growth differentiation factor 15)
- EIF3L (eukaryotic translation initiation factor 3 subunit L)
- HES1 (hes family bHLH transcription factor 1)
- CDK5RAP3 (CDK5 regulatory subunit associated protein 3)
- POLR1D (RNA polymerase I and III subunit D)
- RND3 (Rho family GTPase 3)
- CDK7 (cyclin dependent kinase 7)
- GRB10 (growth factor receptor bound protein 10)
- TANK (TRAF family member associated NFKB activator)
- PRKCH (protein kinase C eta)
- NCK2 (NCK adaptor protein 2)
- CEACAM6 (CEA cell adhesion molecule 6)
- MBNL2 (muscleblind like splicing regulator 2)
- TRIM22 (tripartite motif containing 22)
- NPM1 (nucleophosmin 1)
- EIF3D (eukaryotic translation initiation factor 3 subunit D)
- NMI (N-myc and STAT interactor)
- LRPPRC (leucine rich pentatricopeptide repeat containing)
- SOX9 (SRY-box transcription factor 9)
- RPS9 (ribosomal protein S9)
- ZNF91 (zinc finger protein 91)
- SULT1C2 (sulfotransferase family 1C member 2)
- ABCG1 (ATP binding cassette subfamily G member 1)
- SNHG32 (small nucleolar RNA host gene 32)
- KLHDC2 (kelch domain containing 2)
- NSA2 (NSA2 ribosome biogenesis factor)
- ELF3 (E74 like ETS transcription factor 3)
- NAP1L1 (nucleosome assembly protein 1 like 1)
- AKR1C3 (aldo-keto reductase family 1 member C3)
- CBLB (Cbl proto-oncogene B)
- GATA6 (GATA binding protein 6)
- MAN2A1 (mannosidase alpha class 2A member 1)
- ZNF277 (zinc finger protein 277)
- ABCC3 (ATP binding cassette subfamily C member 3)
- REEP5 (receptor accessory protein 5)
- OPTN (optineurin)
- IRS1 (insulin receptor substrate 1)
- MTUS1 (microtubule associated scaffold protein 1)
- GLRX (glutaredoxin)
- ANXA4 (annexin A4)
- CD99 (CD99 molecule (Xg blood group))
- TXNL4B (thioredoxin like 4B)
- IFITM1 (interferon induced transmembrane protein 1)
- KRT19 (keratin 19)
- CCNG2 (cyclin G2)
- PGLS (6-phosphogluconolactonase)
- PTX3 (pentraxin 3)
- EIF3E (eukaryotic translation initiation factor 3 subunit E)
- TOMM20 (translocase of outer mitochondrial membrane 20)
- TFPI (tissue factor pathway inhibitor)
- CRISP3 (cysteine rich secretory protein 3)
- MVP (major vault protein)
- EFNA1 (ephrin A1)
- S100P (S100 calcium binding protein P)
- SMAD3 (SMAD family member 3)
- CA12 (carbonic anhydrase 12)
- MYRF (myelin regulatory factor)
- RPL14 (ribosomal protein L14)
- DAPK1 (death associated protein kinase 1)
- ATP9A (ATPase phospholipid transporting 9A)
- RAP1GAP (RAP1 GTPase activating protein)
- TRIB1 (tribbles pseudokinase 1)
- RSL1D1 (ribosomal L1 domain containing 1)
- CST1 (cystatin SN)
- ZKSCAN1 (zinc finger with KRAB and SCAN domains 1)
- SYNJ2 (synaptojanin 2)
- SERINC1 (serine incorporator 1)
- CIRBP (cold inducible RNA binding protein)
- TRAF5 (TNF receptor associated factor 5)
- HNRNPH1 (heterogeneous nuclear ribonucleoprotein H1)
- LGALS9 (galectin 9)
- 1060P11.3
- GALNT7 (polypeptide N-acetylgalactosaminyltransferase 7)
- MARCKS (myristoylated alanine rich protein kinase C substrate)
- LETMD1 (LETM1 domain containing 1)
- GRB7 (growth factor receptor bound protein 7)
- PHLDA1 (pleckstrin homology like domain family A member 1)
- GCC2 (GRIP and coiled-coil domain containing 2)
- RGS10 (regulator of G protein signaling 10)
- SERPINE1 (serpin family E member 1)
- KLF6 (KLF transcription factor 6)
- CYTH1 (cytohesin 1)
- OGA (O-GlcNAcase)
- EIF4B (eukaryotic translation initiation factor 4B)
- LGALS3BP (galectin 3 binding protein)
- NBR1 (NBR1 autophagy cargo receptor)
- RAB11FIP1 (RAB11 family interacting protein 1)
- LXN (latexin)
- CEACAM5 (CEA cell adhesion molecule 5)
- SOX4 (SRY-box transcription factor 4)
- KDM3A (lysine demethylase 3A)
- FXR1 (FMR1 autosomal homolog 1)

Decreased expression (111):
ABAT, ACSL4, ADH1B, ALB, ALDOC, ANP32E, APOH, ARG2, ATP6V0E2, AURKA, BAG2, BCHE, BIRC5, C3, C4BPA, CALR, CCNA2, CCND3, CCR2, CDC25A, CDC7, CDK1, CDKN3, CENPA, CFI,
CHI3L1, CHORDC1, CIT, CXCL9, CYP1B1, CYP4B1, DCXR, DEGS1, DHCR24, DHCR7, DUSP2, EBP, EFS, FADS2, FEN1, FOLR1, FOXM1, FRZB, GAL, GNAS, GZMK, HACD3, HBB, HLA-DPA1, HMGCS1,
HSD17B10, HSD17B6, HSPA1A, HSPH1, ICMT, IGHD, IGL, INSIG1, ITGA4, ITGAE, JCHAIN, KPNA2, KRT5, LAGE3, LBR, LRIG1, LTF, LUM, MAOB, MLEC, MSMO1, MTCH2, MYBL2, MYCBP, NDUFB2,
NDUFS6, NDUFS8, PCCB, PHGDH, PIK3R1, PLAAT1, PLEKHB1, PLK1, POP5, PPIC, PRKCA, PRKCB, PSMB3, PSMD10, PTGDS, REEP1, RRM2, S100A2, SCD, SDC1, SDF2L1, SERPINA1, SFTPD, SKP2, SLC39A8,
SLPI, SRM, SUB1, TCL1A, TMEM45A, TNC, TRIP13, TUBG1, UBE2S, WT1, ZWINT
